SR-144528
Homo sapiens, Enrichr library LINCS L1000 Chem Pert Consensus Sigs

Set type: genes differentially expressed after treatment with a drug or compound
Resource: https://maayanlab.cloud/sigcom-lincs/#/Download

Up-regulated or higher (247):
ABAT, ACKR3, ACSF2, ACSL3, ADCY1, ADCY9, ADGRL2, ADIPOQ, ADIPOR2, ADK, ADO, AGGF1, AK1, AK4, AKR7A2, ALB, AMOTL2, ANXA5, APLP2, APPBP2, AREG, ARHGAP29, ARHGEF3, ARHGEF40, ARL4C,
ARMCX2, ARMCX3, ATAD2, ATP9A, AUTS2, BCAP29, BCAR3, BEX1, BPTF, BRIP1, CA12, CACNG4, CAP2, CAPG, CBX1, CDA, CELSR3, CEP170, CETN2, CETN3, CFDP1, CFI, CHEK1, CIDEC, CKB,
CLIC3, CLIC5, CLIP3, COL16A1, COL8A1, COL9A3, COMP, CRABP2, CRYBG1, CTSZ, CXCL11, CXCL14, CYTL1, DACH1, DCX, DEK, DENND1B, DHRS1, DLD, DOK5, DPY19L4, DPYD, EFEMP1, EFEMP2, EGR2,
EIF1AX, ELP4, ENO2, EPHA3, ERBB2, ERBB4, ESR1, ETV1, EXOC5, F2R, FABP4, FBP1, FGFBP1, FHL1, FOLR1, FOXD1, FOXG1, FXYD1, FZD2, GBP1, GBP2, GFAP, GNAS, GOLGA8A, GPM6A,
GPRC5A, GPSM2, GPX3, GSN, GSPT2, HAPLN1, HAS2, HILPDA, HK2, ICAM4, ID1, IER5, IFRD2, IFT57, IGFBP1, IGFBP6, IL13RA2, IRS1, KCTD12, KIF1B, KIF23, KRT15, LAMB1, LCMT2, LGALS3,
LGALS3BP, LOX, LRP12, LRRC17, LRRN3, MCM10, MDFIC, MECOM, MED1, MEIS2, MEOX2, MET, MEX3C, MFAP2, MGLL, MLH1, MLLT3, MMP2, MRC2, MRPL19, MSANTD2, MSR1, MUC16, MYOF, NBEA,
NCOA6, NIPSNAP2, NNT, NOVA1, NPY1R, NREP, NRP1, OGN, OSBPL11, PAM, PAX6, PBX1, PBX3, PCOLCE, PCYOX1, PDIA6, PFKFB3, PGAP1, PHLDA1, PKIA, PLAG1, PLAT, PLD3, PLIN1, PLPP3,
PLTP, POLE2, PRKAR1A, PRKCA, PSTPIP2, PTGER4, PTPRN2, PTX3, PUS7, RAP2A, RASA1, RFNG, RHBDF2, RHOBTB3, RHOD, RPRD1A, RPS6KA3, RRS1, RUVBL1, S100A10, SCD, SCG5, SCRN1, SDC4, SEMA3C,
SERPINA6, SFRP1, SFRP4, SIX1, SLC1A3, SLC25A24, SLC2A10, SLC39A6, SLCO4A1, SLIT2, SMC1A, SOCS5, SPAG9, SPIN1, STC2, SUCLA2, SUCLG2, SUV39H1, SYNGR3, TAF9B, TCF12, TCF4, TENT5A, TFF1, TFPI2,
TGM2, THBS1, THBS4, TIMP3, TLK2, TM4SF1, TMEM255A, TOB1, TRIO, TRPS1, TUBGCP3, USP6NL, VAPB, VBP1, VEGFC, ZBED2, ZFHX4, ZFP36L2, ZIC1, ZNF148, ZNF185, ZNF217

Down-regulated or lower (246):
CST7, TPM4, MYCL, SLC4A1, WDTC1, CYP3A5, RAP1GAP2, DIAPH2, SLC7A5, TSEN2, CKS1B, MPO, AADAC, STK26, SERPINB9, IL7, NNMT, IL1R1, UGT2B28, AHSP, CXCL8, POPDC3, HAL, PUF60, PRPF4,
CLDN10, FGF13, ADGRG2, PAX8, SKAP2, SLC44A4, SHTN1, GDF15, HBB, ADAM28, GABARAPL1, IRF6, ANXA1, QPCT, KLHDC2, HBD, TSPAN8, MFAP3L, CTBP2, LEF1, PPM1A, MAP4K4, IMPA2, CXCL12, CALML5,
TPM2, TUBB2A, ELANE, JARID2, DEFA4, KCNMB1, MME, F5, TTC17, KRT7, EPHB6, SPINT2, KLHL24, F13A1, CRISPLD2, LMO4, COL18A1, INAVA, TGFBI, HNRNPL, LCK, ZNF586, GHR, SLC25A37, IFI27,
BANK1, EAF2, ENPEP, CXCL13, MID1, ASS1, PSAT1, GNG7, CPT1A, PLEKHA1, MGAM, ELOVL1, POU2AF1, SLC67A1, CPA3, PELI2, KIT, WFDC1, POLR2I, TBX2, PTGDS, TBX3, MAP7, UBE2S, HMGCS2,
FAR2, KDM5D, DNAJA3, VAT1, GUCY1A1, PLA1A, HSPB8, NQO2, MKNK2, TYRP1, MMP12, GALNT14, S100A7, TUBA4A, ARG1, HOXC6, LCN2, CEBPG, PARM1, RAB32, YME1L1, CACNA2D3, NTS, COPS7A, SEL1L3,
HSPA2, ALDH1A1, ZNF117, RNF19B, PDE4B, FAM171A1, TTC19, NFKBIB, CHN1, CCL18, ATP8A1, GLRX5, MALT1, TARP, SYNE2, TRIM22, ZNF91, CR2, P2RX1, PDZD8, FOXJ3, STEAP1, ASNS, PERP, UFD1,
FADS2, IGFBP2, P2RY13, ALDH3A1, GULP1, ADA, CYP26B1, TDO2, CIAPIN1, PLPP1, SCNN1A, PPM1H, FKBP11, C1S, SLC38A2, S100A9, DNAJC12, MGST2, LTF, SLC1A1, EZR, IFITM3, HGSNAT, DRC9, SLC15A2,
DAPK1, SMPDL3A, AHNAK2, GALNT7, SUSD4, PROM1, CASK, IFI6, MMP9, LXN, ALAS2, ACTN1, MS4A1, CALCA, CXCL5, SERPINB5, CD19, DNMT3B, F12, CALU, MICAL2, GYPC, RRAGD, MRPS2, CEACAM8,
GPM6B, R3HDM2, SERINC5, SELENOP, SEC16A, LGMN, CDC20, CCL19, PPP2R3C, PLAAT3, HTATIP2, ATG14, S100P, KAZN, BSCL2, GOT1, CADPS2, PRTN3, RHOB, BPHL, MTA1, FASTKD5, PLPP2, NPL, BPI,
DKK1, ARHGAP26, CAPN3, ATP6V1D, S100A12, CCL21, SINHCAF, CANT1, SHC1, RELB, GLB1L2, CDK1, POLR1D, CKS2, PAPOLA, GAL, NPC2, ALG6, ISCA1, TESC, CYP4F3
